GSE129369 adSMRT - Mm Adipose
Homo sapiens, Enrichr library Diabetes Perturbations GEO 2022

Study: GSE129369
Set type: genes differentially expressed in disease samples or models against controls
Resource: https://appyters.maayanlab.cloud/#/Gene_Expression_T2D_Signatures

Down-regulated or lower (147):
- SLC22A16 (solute carrier family 22 member 16)
- ACTL7A (actin like 7A)
- AKAP3 (A-kinase anchoring protein 3)
- BCL2L14 (BCL2 like 14)
- TMEM247 (transmembrane protein 247)
- PPP3R2 (protein phosphatase 3 regulatory subunit B, beta)
- UBQLN3 (ubiquilin 3)
- CMTM1 (CKLF like MARVEL transmembrane domain containing 1)
- GALNT3 (polypeptide N-acetylgalactosaminyltransferase 3)
- CCER1 (coiled-coil glutamate rich protein 1)
- RNF128 (ring finger protein 128)
- PLCZ1 (phospholipase C zeta 1)
- LRRC74A (leucine rich repeat containing 74A)
- UCP1 (uncoupling protein 1)
- MYH7 (myosin heavy chain 7)
- SLC47A2 (solute carrier family 47 member 2)
- LRRC63 (leucine rich repeat containing 63)
- ECEL1 (endothelin converting enzyme like 1)
- WDR64 (WD repeat domain 64)
- SPATA4 (spermatogenesis associated 4)
- TDRD9 (tudor domain containing 9)
- PAPOLB (poly(A) polymerase beta)
- RASEF (RAS and EF-hand domain containing)
- TDRD6 (tudor domain containing 6)
- TXNDC2 (thioredoxin domain containing 2)
- LYZL6 (lysozyme like 6)
- RNF133 (ring finger protein 133)
- ACTL7B (actin like 7B)
- KCNJ9 (potassium inwardly rectifying channel subfamily J member 9)
- GCNT3 (glucosaminyl (N-acetyl) transferase 3, mucin type)
- ADAD1 (adenosine deaminase domain containing 1)
- NPC1L1 (NPC1 like intracellular cholesterol transporter 1)
- FSCB (fibrous sheath CABYR binding protein)
- GK2 (glycerol kinase 2)
- PEBP4 (phosphatidylethanolamine binding protein 4)
- SPACA3 (sperm acrosome associated 3)
- SCNN1G (sodium channel epithelial 1 subunit gamma)
- PRR30 (proline rich 30)
- GLT1D1 (glycosyltransferase 1 domain containing 1)
- SPPL2C (signal peptide peptidase like 2C)
- ROPN1 (rhophilin associated tail protein 1)
- SPESP1 (sperm equatorial segment protein 1)
- KCNB2 (potassium voltage-gated channel subfamily B member 2)
- HAO1 (hydroxyacid oxidase 1)
- ACTRT2 (actin related protein T2)
- CLNK (cytokine dependent hematopoietic cell linker)
- SPZ1 (spermatogenic leucine zipper 1)
- SPATA19 (spermatogenesis associated 19)
- KIF2B (kinesin family member 2B)
- PRSS21 (serine protease 21)
- ADAM18 (ADAM metallopeptidase domain 18)
- LKAAEAR1 (LKAAEAR motif containing 1)
- LELP1 (late cornified envelope like proline rich 1)
- USP44 (ubiquitin specific peptidase 44)
- KCNA4 (potassium voltage-gated channel subfamily A member 4)
- CAPZA3 (capping actin protein of muscle Z-line subunit alpha 3)
- SCP2D1 (SCP2 sterol binding domain containing 1)
- CST8 (cystatin 8)
- PDILT (protein disulfide isomerase like, testis expressed)
- CCDC54 (coiled-coil domain containing 54)
- RHOV (ras homolog family member V)
- SMCP (sperm mitochondria associated cysteine rich protein)
- TCP11 (t-complex 11)
- PTPRN (protein tyrosine phosphatase receptor type N)
- LDHC (lactate dehydrogenase C)
- TSSK3 (testis specific serine kinase 3)
- CCDC70 (coiled-coil domain containing 70)
- TEX22 (testis expressed 22)
- SLC25A2 (solute carrier family 25 member 2)
- TNP1 (transition protein 1)
- TPPP2 (tubulin polymerization promoting protein family member 2)
- MYH15 (myosin heavy chain 15)
- SPATA31F3 (SPATA31 subfamily F member 3)
- MROH2B (maestro heat like repeat family member 2B)
- SLC36A3 (solute carrier family 36 member 3)
- SPATA21 (spermatogenesis associated 21)
- CETN1 (centrin 1)
- PRR22 (proline rich 22)
- MROH7 (maestro heat like repeat family member 7)
- ADAM30 (ADAM metallopeptidase domain 30)
- CLGN (calmegin)
- FSCN3 (fascin actin-bundling protein 3)
- OVOL2 (ovo like zinc finger 2)
- PDCL2 (phosducin like 2)
- ALLC (allantoicase)
- RPL10L (ribosomal protein L10 like)
- AKAP4 (A-kinase anchoring protein 4)
- FAT3 (FAT atypical cadherin 3)
- LYZL1 (lysozyme like 1)
- CIMIP4 (ciliary microtubule inner protein 4)
- SFTPA1 (surfactant protein A1)
- GSG1 (germ cell associated 1)
- MAEL (maelstrom spermatogenic transposon silencer)
- OAZ3 (ornithine decarboxylase antizyme 3)
- GTSF1 (gametocyte specific factor 1)
- IQCF5 (IQ motif containing F5)
- SPEM1 (spermatid maturation 1)
- PRPS1L1 (phosphoribosyl pyrophosphate synthetase 1 like 1)
- GALNTL5 (polypeptide N-acetylgalactosaminyltransferase like 5)
- PTH2R (parathyroid hormone 2 receptor)
- PLK5 (polo like kinase 5 (inactive))
- GAP43 (growth associated protein 43)
- HSPB9 (heat shock protein family B (small) member 9)
- SLFNL1 (schlafen like 1)
- CBY3 (chibby family member 3)
- MGAT4D (MGAT4 family member D)
- TSSK2 (testis specific serine kinase 2)
- TEKT3 (tektin 3)
- ACTL9 (actin like 9)
- SPATA32 (spermatogenesis associated 32)
- SYNGR4 (synaptogyrin 4)
- TMCO2 (transmembrane and coiled-coil domains 2)
- INSL3 (insulin like 3)
- CIMAP2 (ciliary microtubule associated protein 2)
- SLC9C1 (solute carrier family 9 member C1)
- LYPD4 (LY6/PLAUR domain containing 4)
- STOML3 (stomatin like 3)
- ARMC12 (armadillo repeat containing 12)
- ZNRF4 (zinc and ring finger 4)
- CIMIP2A (ciliary microtubule inner protein 2A)
- ELOVL2 (ELOVL fatty acid elongase 2)
- TNP2 (transition protein 2)
- DMRTB1 (DMRT like family B with proline rich C-terminal 1)
- ASIC4 (acid sensing ion channel subunit family member 4)
- DDI1 (DDI proteasomal shuttling factor 1)
- FAM228A (family with sequence similarity 228 member A)
- IQCF3 (IQ motif containing F3)
- ATP8B3 (ATPase phospholipid transporting 8B3)
- SPATA45 (spermatogenesis associated 45)
- HMGB4 (high mobility group box 4)
- CSMD1 (CUB and Sushi multiple domains 1)
- CABS1 (calcium binding protein, spermatid associated 1)
- TEX35 (testis expressed 35)
- SHCBP1L (SHC binding and spindle associated 1 like)
- ZXDA (zinc finger X-linked duplicated A)
- GSTT4 (glutathione S-transferase theta 4)
- SLC38A3 (solute carrier family 38 member 3)
- RBM44 (RNA binding motif protein 44)
- PGK2 (phosphoglycerate kinase 2)
- FABP9 (fatty acid binding protein 9)
- TBX15 (T-box transcription factor 15)
- SMCO2 (single-pass membrane protein with coiled-coil domains 2)
- DKKL1 (dickkopf like acrosomal protein 1)
- PRM1 (protamine 1)
- SMC1B (structural maintenance of chromosomes 1B)
- FHAD1 (forkhead associated phosphopeptide binding domain 1)
- MS4A5 (membrane spanning 4-domains A5)
